Organism: Homo sapiens
Source: Enrichr library RNAseq Automatic GEO Signatures Human
Set type: genes differentially expressed between conditions of a GEO RNA-seq study

Up-regulated or higher (250):
NAV2, PGCKA1, PTPRM, HDAC9, YARS1, SYNE3, GNPDA1, GADD45A, PDCD11, LEF1, PLXNC1, TOP1MT, KLF5, TGFBI, ZSWIM6, NHS, C3orf52, ADAMTS1, CENATAC, SLC2A3, BUD23, PABPC4, HSPA12A, RIOX2, GNL3,
TNFRSF21, MYO5B, PALM2AKAP2, CFAP58, CDK15, PVALB, TNC, UTP4, FKBP1A, SLC7A1, FERMT1, CTH, ZFP36L1, MEP1A, ZNRF3, RBP1, IL6R, SOD1P3, CPLX2, KICS2, DCLK1, SYTL3, AEN, STEAP1, GRIK2,
PFDN2, MIMS1, DCDC2C, ALDH2, DHX33, URB2, FIGNL1, UTP14A, SLC7A2, RP11-529A4.4, TESC, MYH15, CAPN2, GEM, OSBPL3, LONRF2, POLR1B, EIF3B, MFSD1, HK2, TGFBR2, C1GALT1, FAM107B, MRPS25, CCND2,
FSTL4, AXIN2, SCFD2, GPATCH4, RASGRF1, LRRK1, LAYN, CEBPG, CHRNA3, ABHD2, SH2D5, HS3ST3A1, LIMA1, KRT20, ENTR1, AP005901.1, ZBTB38, ABL2, PALD1, PMAIP1, CTTN, DOCK4, NETO1, PANX1, TOMM34,
TNFRSF11B, ARG2, PRR20C, SRPRB, RPIA, RCAN2, HEPHL1, PITHD1, NRG1, MACF1, TIAM1, ZNF697, FRMD5, SLC39A12, BMP2, SORD, SCN3B, ODC1, C3AR1, DUSP3, RRAGD, ZPR1, TNFRSF9, ANK2, EPB41L3,
ZNF792, BHLHE40, RBM19, NOP16, SLC1A3, NOP2, SLC43A3, HRNR, PAQR3, COL6A5, DNMBP, NSMF, NME1, TANC2, DIRAS2, SUGCT, SLAMF7, CST7, TNS4, RRP12, SLC7A8, CSMD3, MAN1A1, DUSP5, MYH7B,
KRTAP2-3, IGFL2, ABCC4, TNFRSF19, MRPL15, MGAT5, RPL12, STEAP2, NOB1, AC009238.7, E2F7, EBNA1BP2, DDX31, PNO1, SALL4P5, PDLIM1, VEGFA, NRP1, SYTL2, PAG1, TLN2, ATOX1, GAB2, SLC16A2, SARS1,
HOXB3, TM4SF19, RPLP0P2, POLR1E, CREB5, RRS1, GULP1, GARS1, PPP1R15A, AC009237.17, SMCR8, ATP8A2, SLC39A14, LRP8, ADCY2, FILIP1, MMP3, GRB10, URB1, ZNF365, PES1, CHST11, MET, LRRC4C, SH3RF2,
NAV3, AFF1, F13A1, SMYD3, BCL2, RRP1, STRIP2, PABPC1, PLEKHM1, ATF3, PSEN2, CLSTN2, RPL23AP76, KARS1, PTRH2, KLF6, CYP24A1, BCAR3, SRPX2, RPUSD4, ITPKA, FLG, GPNMB, WWC1, CARS1,
KRT75, RASEF, PDLIM3, STX3, ABHD12B, DDIT3, SYK, CYP1A1, SLC22A5, ADSL, NOP56, LGALS3, MSANTD3, MRTO4, M6PR, EGFR, ABHD5, SP140, GPAT3, PA2G4, KSR2, SFXN4, TTC9, RNF144A, SOX4

Down-regulated or lower (250):
A2M ABCG1 ABLIM1 ABTB1 ACKR3 ACY1 ADAMTS12 ADGRL3 AHNAK ALDH6A1 AMIGO2 AMPH APBB2 AR ARHGAP31 ARHGEF17 ATF7IP ATG13 ATP2B4 BCL11A BHLHE41 BICC1 BRD3 C5orf46 CA11
CADM3 CAMK1D CAVIN2 CBX7 CCDC80 CCN1 CCN2 CCND1 CCNG2 CDC42EP4 CDK6 CHD6 CILK1 CKAP4 COL11A1 COL5A2 COL6A3 CRIM1 CRYAB CTDSP2 CTNND1 CX3CL1 CXCL14 CXXC4 CXXC5
CYS1 DCBLD1 DCHS2 DHRS2 DIP2C DNAJC22 DPYSL2 DRD1 DSE E2F2 EDIL3 EFEMP1 EMP1 ENC1 EPHB3 ETV6 F2RL2 FADS1 FAT4 FBN1 FBXL20 FBXO32 FGD5 FMNL2 FOXP1
FSTL1 FXYD6 GABARAPL1 GALNT15 GARRE1 GATAD2B GCNT1 GDF11 GLRB GPC4 GPR55 HAPLN1 HBP1 HEG1 HEPH HEXIM1 HOXC9 HR IFIT1 IGFBP5 ITGB3 ITGB8 JAKMIP2 JMY KAT6B
KCND3 KCNK1 KIAA1210 KIF20A KLHL24 KRT14 L1CAM LAMA4 LAMB1 LBH LDLRAD4 LGR4 LIMCH1 LMCD1 LOX LOXL4 LRIG3 MAP2K6 MATN2 MBTPS1 MCF2L MGAM2 MKI67 MMP2 MN1
MOXD1 MYCL MYOCD NARF NBR1 NCAM1 NCAPD2 NEDD9 NES NFIA NIPAL3 NKX3-1 NLGN4X NOL4L NPAS2 NQO1 NYNRIN OASL OLFM1 OLFML2A OLFML3 OSBPL10 P3H2 PARM1 PBX1
PBXIP1 PCDH18 PDGFB PDGFRA PDGFRB PIK3IP1 PIM1 PLAT PLCE1 PLCH1 PLEKHB1 PLEKHG1 PLEKHG4B PLEKHM3 PMP22 PNRC1 PODXL PPP1R3B PRICKLE1 PRICKLE2 PRKCA PRND PRR16 PTCH1 PTPRJ
RAB11FIP4 RASL11B RASSF4 RCAN3 RECK RGMA RGS16 RMI2 RNF150 RNF217 RNF24 RNF5 ROR1 RRM2 RUNX1 S1PR3 SATB1 SEMA3E SERPINE1 SERTAD4 SESN3 SFRP1 SGK1 SHROOM3 SIN3A
SLC25A48 SLC26A2 SLC2A12 SLC35E2B SLC6A6 SLITRK6 SMAD6 SMOC1 SORL1 SOX2 SOX6 SOX9 SPTB SSBP3 SSPN ST3GAL1 ST3GAL5 STC1 SYNPO SYT12 TBC1D4 TENM4 TET1 TGFA THBS1
TIMP3 TLCD2 TMEM131L TMEM255A TNRC6B TPM1 TRAM2 TRERF1 TRIB2 TSPYL1 UBALD2 UBE2H UNC13A VWA5B2 WIPI2 YPEL2 ZCCHC24 ZMIZ1 ZNF362 ZNF608 ZNF740 ZNF860 ZSWIM4 ZXDA ZXDB

Gene set: Β-Catenin Foxp2 Binding Sites GSE138938 1
Study: GSE138938
